CPEB4
Homo sapiens, Harmonizome dataset LINCS L1000 CMAP CRISPR Knockout Consensus Signatures

cytoplasmic polyadenylation element binding protein 4.  (NCBI Entrez Gene Database, 80315)

Link: https://ncbi.nlm.nih.gov/gene/80315
Set type: gene perturbation
Association: gene-gene associations by differential expression of gene A following perturbation of gene B
Measurement: gene expression by L1000 assay

Increased expression (249):
CHAC1, TIMM22, HSPA1A, HSPB1, ASS1, STXBP2, SLC38A1, HMOX1, DHRS2, MYBPC1, MAP7, CXCL8, CRYAB, METRN, HSPB8, CXCL5, PROM1, DKK1, SAT1, S100P, TNNT1, ACTA1, IER5, TFPI2, SCGB2A1,
TUFT1, SGK1, CCN2, SERPINB2, F2RL1, CDKN1A, TIPARP, DUSP5, ENPP1, TTN, UPP1, CKM, KLHL41, CGA, GJA1, ATF3, CCNA2, AMIGO2, PYCARD, MYL1, TNFAIP6, NAT1, NID2, THBS4, ECM1,
STEAP1, ISG20, FTH1, SLC7A11, SLC1A1, TSPO, RTN2, H2BC5, COMP, KRT19, NOTCH2NLA, GPRC5A, GADD45A, MFAP3L, PLAAT3, IFI27, ANXA1, S100A11, CKS2, MYL2, KRT7, SCGB2A2, MAP1LC3B, SCGB1D2, RAB9A,
CA12, RBM47, ADM, GSTM3, PARP12, KCNJ16, RGS16, STC2, TFF1, OSR2, HOMER1, MYO6, INHBA, BTG1, PELI1, TNFRSF10B, RALA, ADIRF, RAP1GAP2, PERP, SNAI2, HSPA2, LGALS3, SWAP70, RHOF,
KCNJ15, KRT14, FSTL1, ZNF91, GDF15, FN1, IL32, GAS6, HMGCS1, TAP1, PKP2, KRT23, WWC1, TRIM16, DNAJC12, ARMCX3, CYBA, CACNA1A, CXCL3, ARHGEF2, SIK1, DSP, ZNF160, SLC30A1, MB,
VNN1, RABGGTB, STK10, MYLIP, CXCL1, CNOT7, SCUBE2, RRAGC, MYOF, DDIT3, LAMB1, MVP, AMOTL2, APOD, ATP8B1, IFI6, RNF19B, VEGFA, MLLT3, DKFZP586I1420, SLC7A5, TM4SF1, ACOT9, IGF1R, EEF1A2,
INPP4B, TSPYL5, KLF6, PLS3, SNX7, CHIC2, ASNS, CEBPB, PRR13, MORC4, RAB11FIP1, KLF10, SLC38A2, IRS1, PENK, BASP1, ENO3, ADGRG6, H2AC6, RND3, CPM, UPK1B, RAP2B, POPDC3, SLN,
TARS1, WSB1, BCAS1, POSTN, IFIT3, ANXA2, KLF2, CNIH4, KLK10, MID1, ICAM2, CTH, DLK1, ARHGAP29, PDE4DIP, MAP4K4, TOB1, CRABP1, IL6, IGF2BP2, RRAGD, OGFRL1, AKR1B1, SQSTM1, KLHL24,
PAPSS2, CFD, MBL2, TNNC1, UBE2B, ATP6V1C1, DDAH1, HSPA8, MALL, MRPS30, PLPP2, ANXA3, AREG, PIP, TTC39A, FXR1, TGIF1, NT5C2, ZNF721, CRISPLD2, TPBG, VAMP2, TNNI2, VAMP8, ADCY9,
TRIM29, RCAN1, ANXA2P2, HAUS3, TXNIP, QPRT, GGT1, GDPD3, TNNC2, ARPC5L, UBE2A, HS2ST1, HSPA4L, TMEM11, SSH3, PLIN3, MYH2, S100A10, HSPH1, CRCT1, MKNK2, RET, GULP1, SLC2A5

Decreased expression (248):
ADH1B SSBP2 IGFBP2 GNAS ENO2 A2M FIS1 HP SELENOP RNF130 DKK3 BMP4 GANAB SRSF1 NCAM1 NID1 IGFBP5 SEMA3C ADH1C LRIG1 CHI3L1 SFTPA2 C7 EPAS1 NR2F1
HLA-DQA1 GSTA1 HOXB2 GGH FGG SLIT2 PLTP SFTPC CYBRD1 NETO2 FAM3C TGM2 RRS1 RAB38 CP TNC MEIS2 DPYD SOX11 TMSB15A APMAP CETN2 LMO3 RTN1 ADO
EGR2 PRDX2 LEF1 P4HB SPARC SLC6A8 ELP1 GSTA4 PDGFC ALB KCNN4 ALDOC SORBS1 MLEC PER3 RNF167 CFI CES1 ZFP36L1 FCER1A NELL2 EIF2AK2 ITGA4 DHRS3 CD40
ATP6V0E2 PLBD1 CPVL HBB TM7SF2 KIF1B SELENBP1 C4BPA ANG DCXR PI4KA PHB2 NELL1 DUT ALDH3A2 B3GNT1 BIRC5 PON3 AUTS2 IFI16 CPB2 RPS6KA2 GPM6A FMO3 HYOU1
COL18A1 WDR7 COPS7A EPHX1 GSTT1 TTC3 FOXG1 SYBU TNS1 CD36 DPYSL3 CLEC10A C1RL LTA4H GIMAP4 TMX4 FXYD6 SPEN ABCB4 OGFOD3 ALAD CD302 RANBP1 NRN1 C1R
SPON1 ANP32A GABBR1 TRMT5 SFTPB PLN MLF2 FABP6 PAFAH1B1 APOB CYP2A6 ANOS1 CD209 NCKIPSD IGLL1 AKR7A2 HDAC6 RALB APOC3 ENPP2 VPS72 HOXB6 KLRB1 CST3 PEA15
RERE APOBEC3G TGFBR2 MOXD1 HPR MYH10 SLC23A2 ENTPD1 IL2RB KANK2 ST6GAL1 ORM1 SUCLG2 LRBA SERPINF2 XIC FKBP5 SETBP1 CPA3 ACP6 GCLC AZGP1 UCHL1 SERPIND1 DDOST
LIG1 FSD1 SFTPD CA9 DDHD2 TCF4 ALDH5A1 TMEM230 TLE4 CD99 VKORC1 GARS1 LAMP3 EPHB2 CFHR2 FGL2 SIDT2 PDZD2 DHCR24 DHPS ASF1B MTHFD1 NMU DNASE1L3 ARID4A
GPX3 EHBP1 OLFM4 S100A2 CAPZB RPL10 GPR171 LGR5 ECHDC2 SFRP1 PGM1 SOBP GIMAP6 PRAME CASC3 HSD11B1 CPS1 NT5DC2 CPQ CSK ADAMTSL3 APOA1 APOC2 PLP2 BST2
FASN GDI1 KIF5C RNASE6 PGC TRIB2 ADAM19 TUBA1A DCBLD2 LAMA4 MYO5C FBL AQP1 TACSTD2 PRKDC RPS4Y1 NFATC3 GRIA2 SMARCA1 CYP4B1 MAGEC2 CADPS2 TFR2
